Gene set: SA-84905
Species: Homo sapiens
Database: Enrichr library LINCS L1000 Chem Pert Consensus Sigs
Set type: genes differentially expressed after treatment with a drug or compound
Resource: https://maayanlab.cloud/sigcom-lincs/#/Download

Up-regulated or higher (243):
SLAMF7, HP, PTGER4, PLK2, GALE, ANXA3, THAP11, FCGBP, LYPLA1, CST7, AKR1B10, RAP2A, GBP1, TCEA2, TES, LY96, EIF4EBP2, CEACAM7, CAMP, SAA4, KRT5, CDH1, CCL19, CYCS, DEFB1,
TM4SF4, GNAS, WT1, CXCL10, CFB, SNAI2, ZBTB38, TMEM131L, MBP, MNAT1, GPX3, G0S2, BMP4, HLA-DQA1, PRDX4, FABP4, KANK2, SIK1, ENPP1, ZWINT, LEPR, HDGFL3, CASP10, DPT, CD40,
REEP1, IFI27, LXN, ARG1, KLRK1, PFKM, PCLAF, ITM2A, MXRA7, POU2AF1, DKK1, GUCY1A1, RGS4, DNAJA3, GYG1, PITX1, ECHDC2, PCP4, TFPI2, PNMA8A, UBL5, LAMC1, MFAP4, ASPN, LCN2,
KRT81, CDKN2C, IL2RB, FIS1, FLRT2, IKZF1, CLINT1, CLGN, STUB1, MYBL1, ADD3, PTTG1, PTX3, GCNT3, BCL11B, WWC3, ARF4, PDLIM3, DPEP3, SST, HLA-DMB, KRAS, YEATS4, OAT, NDUFB2,
DNAJC9, SLC6A14, KRT13, TCL1A, FKBP11, NDUFB1, MTMR6, GZMK, WEE1, SDS, ARMCX1, CCL5, GALC, MPHOSPH9, SLC24A3, IL1RN, CEACAM8, CRISP3, DBF4, CHI3L1, GZMH, MSRB2, MGAT2, ITK, HPGD,
CDCA4, NKG7, F5, TIMM22, FCN1, MIA, CILP, MMP9, TMEM38B, SUCO, COX17, KLK12, FGL1, BCHE, LYZ, PLIN1, CD48, SPART, XPNPEP1, TCN1, FZD1, TEX30, TSPAN31, LAPTM4B, C3,
HSPA13, CYP3A7, HEXB, FCER1G, MRPS16, ATF1, SERPINB1, TYROBP, PIM2, SERPINB9, PDGFRL, NRIP1, GNLY, SUB1, GAS1, JMJD6, SFRP1, CD8A, LRIG1, JCHAIN, TAX1BP3, MUC5AC, GPX7, RPIA, PTPRCAP,
CKLF, CRP, BEX3, IGLL1, BIRC7, PHACTR2, PFN2, ARL3, OLFM4, TSEN2, BIRC3, ADIPOQ, KLF2, RAP2C, CXCL9, BTG3, G3BP1, GZMA, PRF1, SERPINH1, HELLS, NDUFA1, GPR171, C5, NFKBIE,
SLPI, ADGRG2, CDC25B, IFITM2, SSR4, MTMR1, TCTA, GZMB, CCN2, IFITM1, SEC24A, IGFBP1, NUTF2, ZC3HAV1, UXT, MYH10, DCK, TSPAN13, CDK4, CDK13, KRT14, LAMP5, UQCRQ, POLR2L, ADH1B,
AADAC, TRIB1, RCN2, PYCARD, PLBD1, RSAD2, GEM, SV2C, SERPINA6, ADH1C, VRK1, FGA, C1QA, NPY1R, LPL, RNF167, OGN, CHPT1

Down-regulated or lower (249):
RASSF2, OPLAH, WNT5A, CITED2, ASRGL1, RTN4, MYB, HOMER3, TNC, TCF7, PRAME, PARP2, TUBB2B, WIF1, PLXNA1, SLC11A1, COG2, TPM4, POSTN, MKNK1, FN1, EMP1, CTSZ, TGFB1, RNASE2,
OSMR, SETX, IGFBP5, EPS8, TNS3, EMX2, CGA, GASK1B, ICAM1, CX3CL1, NEBL, ITGA5, PIP4K2B, SPOCK1, KRT7, MYO1D, SET, TPSAB1, TKTL1, FSCN1, ZNF638, CST6, SFTPC, RHOB, SFTPA2,
TDRD7, EPN2, ANK2, CCNB1IP1, RFNG, STMN2, HGF, SH3YL1, CHN1, NBPF10, MEX3D, AQP4, KLHL24, CRYBG1, SDC4, LASP1, SERPINE2, VCAN, RNASET2, HPCAL1, YWHAE, BCL2A1, PLPPR4, RAB5C, CHL1,
NRCAM, SIRPA, TIMP1, EGLN3, RALGPS1, KCNN4, LRP4, MED1, SLC7A11, ECHDC1, ZNF665, SLC1A1, SULF1, NDRG1, WFDC1, CACNA1D, TKT, COLEC12, ASPH, EAF2, RPS4Y1, ATF4, ARHGAP29, CUX1, APLP2,
ERBB4, FOXF1, CD9, PDGFRA, KLF7, SFTPB, COMT, ADI1, KYNU, SF3A2, DIXDC1, SCGB1D2, TXN, SYBU, KDM5D, ROBO1, NEFH, MGLL, EPHA3, HBB, SERPINB2, SCD, CWC25, TREM1, TGFA,
P3H2, HIP1, CHN2, RPS6KA2, PSEN1, KPNB1, NDNF, BIK, MYOF, MMP19, PI4KA, HEPH, CALR, FZD7, BCL2L13, ENAH, PLIN3, PERP, SORBS2, EIF5A, GPC4, GNS, SWAP70, SLC38A1, FZD5,
AATF, LMO3, PCGF2, GPC1, HMOX1, MREG, NAV2, ADM, CX3CR1, MT1M, EIF2S3, MAB21L2, MCOLN1, TNFRSF11B, SYNRG, NCALD, DCLK1, CRKL, CACNA2D3, HMG20B, RNF128, DACH1, SERINC1, CYB5R2, ATP2B1,
PPP3CA, TBL1XR1, NEDD9, ACSL1, SHC1, SALL1, ASS1, PHIP, SEMA3C, CBX1, GRB7, TM4SF1, ABLIM1, FLNB, TPSB2, ACSL3, DLK1, CRAT, MMP3, ABCG1, SYNJ2, MYH11, RBMS1, DPYSL3, L1CAM,
MAPK1, KIT, TRPM4, CDH2, GNAI1, LUM, ACKR3, LIMCH1, CEMIP, JAM3, SLC25A1, TCIM, SLCO3A1, SCGB2A2, MET, SH3BP4, SMS, IPO13, RELB, CNR1, DST, BSG, MYO9B, PDE4B, CADM1,
RCAN1, TRIM2, STMN4, SLC38A2, PLCB1, AKR1C3, SEMA5A, TP63, RAB25, GRIA1, ABCC3, MAP7, CCR1, IARS2, PRPF4, GPM6A, NTRK2, TAGLN2, DKK3, DYNC1I1, ADGRE2, TLR4, SEMA3A, PDGFC
